Organism: Homo sapiens
Source: Enrichr library RNAseq Automatic GEO Signatures Human
Set type: genes differentially expressed between conditions of a GEO RNA-seq study

Up-regulated or higher (250):
AC011043.1, AC012314.1, AC012314.2, AC012314.3, AC012314.4, AC012314.5, AC012314.6, AC012513.4, AC090498.1, ACVR2A, ADNP2, ADO, AGGF1, AKIRIN2, ALG2, ALKBH1, ALKBH8, ANKHD1, ANKIB1, ANTXR1, ARFIP2, ARL13B, B3GNT2, B4GALT6, BAG2,
BBS10, BCL2L2-PABPN1, BEX1, BMS1P22, BRAF, BTG3, C1orf56, CAAP1, CAPN7, CASP3, CCNT2, CENPS-CORT, CH17-258A22.4, CHCHD10, CHMP4A, CHORDC1, CREB1, CSAG3, CSPP1, CUEDC2, CUL2, DCP2, DCTD, DCUN1D4, DDIT4,
DEDD2, DEXI, DIPK2A, DNAAF2, DNAJB1, DONSON, DPYSL3, DSCC1, DSTNP1, DYNLL1, DYRK4, EED, EEF2KMT, EFCAB14, EIF4A2, EMC2, EML5, EPHA3, EXO1, FAM219A, FAM89B, FASTKD5, FBXO30, FEN1, FGF2,
FOXF2, FOXO3B, FRS2, GATA6, GDF11, GKAP1, GNAI1, GPHRA, GTF2A1, GTF2E2, GYG1, H2AC25, HABP4, HCFC2, HES1, HEY2, HNRNPLL, HOXA1, HOXA5, HPS3, HSPA1B, HSPB1, HSPH1, ID1, IER5,
IER5L, IFI27L2, IGFBP5, INTS4, IPMK, IRF2BPL, ISCU, ISL2, ITM2B, JUN, KIF11, KIFAP3, KIT, KLHL13, KLHL15, LCORL, LIN9, LMO4, LNX2, LOC102724594, LRIF1, LRRCC1, MANF, MAP2K1, MERTK,
MEX3B, MIER1, MNAT1, MORN2, MPZL1, MRPL27, MRPL32, MRPS18B, MRPS31, MRPS6, MSRB2, MTFR1, MTLN, NBN, NCOA4, NDUFA8, NDUFB9, NIPA2, NR2F1, NSMCE3, NSRP1P1, NUDT10, NUFIP1, OSBPL11, OSBPL6,
OSR2, OXSR1, PARL, PDCD2, PDCD2L, PDCL3, PDE7A, PDIK1L, PGGT1B, PHC1, PICALM, PIK3CB, PIKFYVE, POLR2G, POLR3GL, POP7, POU3F2, PRG4, PRNP, PRPF38B, PSMD14, PTAR1, PTENP1, PVR, PWWP2A,
PYURF, RAB23, RAB5A, RBAK, RBM12B, RBM4, RBM42, REEP3, RIC1, RIDA, RLF, RNF34, RNPEP, RP11-123K3.4, RP11-262H14.5, RP11-352E6.2, RP11-423H2.1, RP11-435I10.4, RP11-475C16.1, RPL3P4, RRP36, RUMY2, RYBP, SAP30, SDCBP,
SIX1, SLAIN2, SLC25A38, SLC35B2, SLC35D1, SLX1B, SMG1P2, SMIM10L1, SNRPB, SOCS5, SPRED1, SYNJ1, TAF2, TBPL1, TIMM23, TK1, TLCD3A, TMCC1, TMED5, TMEM147, TMX3, TRAM1, TRIM23, TXNIP, TXNRD3,
UAP1, UBE2D1, UBE3D, USPL1, UXS1, VAPA, VBP1, VCAN, VRK2, VWA8, WARS2, YWHAH, ZBED11, ZBTB1, ZFAND5, ZFP36L2, ZFP62, ZNF12, ZNF267, ZNF322P1, ZNF398, ZNF561, ZNF593, ZNF664, ZWILCH

Down-regulated or lower (250):
RHBG, R3HDML, SVOP, RP11-599B13.9, LDC1P, CSF1R, PRR29, KIR2DL1, ZNF541, CALML6, FFAR4, SNX29P2, PTPN7, APOBEC3D, SYT5, PGDP1, NAT16, RP11-244E17.1, DTX1, AQP7, PRAMEF19, FCN2, EVA1C, TTC24, RP5-850E9.3,
SLC15A3, PDYN, DUOX2, MYH7, PGA3, KCNK3, BTBD18, ERICH6B, BGN, IQANK1, KRT3, LY6G5C, SIK1, LGALS4, ANPEP, ZMYND15, CTSLP2, FN3K, ANKRD35, PTPRN2, SSUH2, VWA7, ADAMTS14, DENND2D, MGMT,
GGT1, CDKL1, CALN1, CACNA1B, CEACAM5, CELP, VWF, CCL16, SIGLEC10, PKD1P5, LY6G5B, FGD5, ARHGAP23, RSPH6A, AQP6, PPP1R26P5, C3, AC138035.3, PERM1, B3GNT7, TNNI1, FUT2BP, CLDN4, SAXO5, UBE2F-SCLY,
APLN, PRSS53, CDC27P3, AOX2P, PHETA2, CYP1A2, RAC2, GSTT2B, GRM6, SYTL2, LHFPL4, FCAMR, SLCO2B1, ZNF439, BST1, CFB, PTGS1, IHO1, OR7G2, ELK2AP, CYP2D8P, ABC13-47656900H15.1, ASB2, TSGA10IP, CCL2,
LRRC46, INAVA, NPAS4, FKBP6, PSORS1C2, ZNF844, AC073333.1, ATP2B2, NOTCH4, KRT17P1, CIMIP5, GPR42, BCAN, TARM1, SERPIND1, HSPA1L, GFRA2, BCO1, GRAP2, FAM151A, CACNA1F, HCK, XX-FW81066F1.2, TM6SF2, CPLX2,
C4A, RP11-485B17.10, DLK1, KYNUP3, THBS2, NCMAP, BMS1P17, SERPINA1, SLC2A14, TG, COL22A1, EPHA10, RP11-327P2.7, TMEM151B, MAL, CHIT1, BEST2, CTD-2501B8.1, TEX28, PIPOX, SLC12A3, TUBA3E, DYSF, NAALADL1, OTOA,
ESPNP, VIPR2, HYAL1, ZAP70, TSPEAR, L1TD1, CSF2RA, ADAMTS17, SLC7A9, GALR3, GOLGA6D, KYNUP1, FLRT1, CABP1, UBASH3A, CLMP, TTC22, PSORS1C1, LDLRAD1, IL2RG, IL6R, PRELP, LINC03040, CCL3P1, GTF2IRD2B,
UCP3, PLA2G4F, CTB-50L17.14, TUBB8P7, FCAR, TP53AIP1, AF111168.1, EFCAB8, SLC44A4, TRPV6, PRSS40A, RP11-814E24.3, CLEC18C, ZAN, PLB1, C16orf54, RSPH10B2, NLRC5, LRRC2, ZC3H12D, CUX2, KRT82, CLUHP4, KCNJ14, CAPN11,
ADA2, CLCF1, RIPOR3, FGD2, MGAT5B, DUX4, CABP4, CNR2, RP11-57A19.4, ATCAY, TULP2, ZG16, SHFL, RPLP0P2, CTSW, NPIPB11, SHH, TNFSF14, ABLIM2, SLC11A1, ITGB7, CACNA1S, PARVG, RP11-188C12.2, GOLGA8F,
PNLDC1, FMOD, ADGRG3, GAB4, GUSBP3, FTCD, TLR7, DNAJB2, TNK1, IP6K3, GOLGA8R, GFAP, APOBEC3H, DGAT2, PKP1, ZNF135, RP11-864I4.1, RP3-431P23.2, C2, NUTM2E, TCP10L3, INHBB, MILR1, PRAMEF35P, HAMP

Gene set: Hek293 Heat-Shock Experiment GSE79680 1
Study: GSE79680
